# Methyl-Methacrylate

Organism: Homo sapiens
Source: Enrichr library LINCS L1000 Chem Pert Consensus Sigs
Set type: genes differentially expressed after treatment with a drug or compound
Resource: https://maayanlab.cloud/sigcom-lincs/#/Download

Up-regulated or higher (248):
ABCA1, ABCG1, ACKR3, ACOT9, ACTG2, ACTN1, ADAM28, ADAMTS5, ADH1B, ADORA2B, AGAP1, AHNAK2, AKAP12, AKT3, ALDH1A3, ANOS1, ANP32B, ANXA3, AOX1, AREG, ARHGEF10, ASCL1, ASRGL1, AXL, AZIN1,
BAMBI, BASP1, BCAR3, CA2, CAV1, CAV2, CAVIN2, CCDC85B, CCN1, CCNB2, CELF2, CEMIP, CGA, CIAO3, CLCA1, CNDP2, CNPY3, COBL, COG7, COL11A1, COPA, COTL1, CPM, CPS1, CSDE1,
CTNNAL1, CXADR, CXCL1, CXCL2, CXCL3, DAAM1, DAB2, DDX3Y, DHPS, DIPK1A, DLD, DMAC2, DMD, DNMT3A, DPYD, DSG2, DUSP1, EDN1, EDNRB, EFEMP1, EFNB2, EGFR, EGR1, EIF1AY, EIF2D,
EMP1, ENC1, ENPP2, EPHB2, ERCC1, ETHE1, ETS2, EXOSC5, F3, FABP7, FAM107A, FBL, FBLN5, FBN2, FCGBP, FERMT2, FKBP5, FNDC3B, FOXD1, FXYD6, FZD2, GBP1, GDPD5, GMDS, GNAQ,
GNE, GNG11, GNG5, GPER1, GPHN, GPSM2, GRAMD2B, HEATR1, HIGD2A, HIPK1, HMG20B, HMGA2, HSPA2, IFITM2, IFITM3, IMPDH2, INSM1, INSR, IPO7, IRS2, ITGA6, ITM2C, KCNJ15, KCNN4, KCTD12,
KDM5D, KHDRBS3, KIF14, KIF20A, KIF23, KLF7, KLF9, L1TD1, LAMA3, LAMB1, LANCL1, LEFTY1, LGR5, LIMCH1, LITAF, LOX, LOXL2, LXN, LZTFL1, MAFF, MAP2K5, MAP7, ME2, MECOM, MET,
MGLL, MID1, MMD, MMP12, MT2A, MTHFD1, MUC2, MYO5C, NANS, NAP1L1, NEBL, NETO2, NLE1, NME4, NOTCH1, NOX1, NPM1, NPR3, NR1H2, NRP1, NT5E, NUP85, OLFM1, OLFML2A, OPN3,
OSBPL3, P2RY13, P2RY14, PABPC4, PALLD, PAPSS2, PCM1, PDLIM1, PHB2, PHLPP1, PIGP, PLA2G2A, PLCB4, PLOD2, PMP22, PPARG, PPP2R5E, PRL, PRPF4, PRPS2, PTGER4, PTK2, PURA, PUS7, QKI,
RAB14, RABAC1, RGS10, RNASEH2A, RPS4Y1, RRAS, RUBCNL, RUVBL2, SAMD4A, SATB2, SDC2, SELL, SGPP1, SLC26A2, SLC38A1, SLC43A3, SLC4A4, SOX9, SPINK2, SPINK4, SPTBN1, SSBP2, STOM, SYT17, TCIM,
TENT5A, TFPI, TGFBI, TGFBR2, TGM2, THBS1, TMED3, TMEM268, TNC, TNFAIP3, TNFRSF11A, TNFRSF11B, TNIP1, TNS3, TPM2, TPM4, TRHDE, TSPAN12, TSPAN4, TTK, TTYH1, ZBTB38, ZWILCH

Down-regulated or lower (244):
ABCB6, ABCC5, ABHD4, ADD3, ADH7, AEBP1, AGR2, AKR1B10, AKR1C1, AKR1C2, AKR1C3, ALB, ALDH1A1, ALDH3A1, ANXA4, APBB2, APOH, ARG2, ARMCX6, ASNS, ASPN, ATF3, ATG3, ATP6V0D1, BEX1,
BGN, BID, BLVRB, BPIFA1, BST2, CASP10, CCL5, CCNF, CDH1, CEACAM6, CES1, CFB, CHI3L1, CLDN7, CLIC3, COL6A1, COL6A2, COX7B, CPA3, CPB1, CPT1A, CRCT1, CRISP3, CRISPLD2, CSTB,
CYB5R1, CYP4B1, CYP4F3, DDIT3, DEFB1, DHCR24, DHRS7, DNAJC12, DPP4, DPYSL3, ECHS1, EDRF1, EEF1A2, EFS, ELN, EPHA3, EPHX1, ESR1, FAM117A, FBXO9, FGB, FGG, FMO1, FN1, FXYD3,
G6PD, GATA2, GCH1, GCLC, GEM, GLOD4, GLRX, GNAS, GPATCH2, GPNMB, GPX2, GREM1, GSTA1, GULP1, GZMK, HERC6, HMGN3, HMOX1, HOPX, HOXB2, HOXC6, HPSE, HSD17B11, HSPB8, IDH1,
IDS, IFI6, IGHMBP2, IL1RN, INPP4B, ITGAE, IVL, JCHAIN, KDM6A, KRT13, KRT19, LAD1, LAMP5, LAMTOR3, LBH, LCN2, LEF1, LTF, LUM, LY96, MAF, MAFB, MAGEA1, MAGEA11, MAGEA12,
MAGEA3, MAGEA6, MAGED1, MALL, MAMLD1, MAOB, MDK, MEIS2, MGP, MLLT11, MMP11, MOB4, MOSPD1, MPC2, MSMB, MYBL1, MYH10, NCAM1, NEU1, NHERF1, NLRP2, NPL, NQO1, NR0B1, NSDHL,
NUSAP1, NUTF2, NVL, OGT, PDGFC, PDZK1, PEG10, PFKM, PFN2, PGD, PIK3C2B, PIR, PLAAT1, PLAAT4, PLCB1, PLEKHM1, PLXNC1, POU2AF1, PPA2, PPP3CA, PRDX2, PRR15L, PRSS8, PSMB3, QPRT,
RAB5IF, RAP2B, RBM38, RCAN2, RDH11, REC8, RGS4, RHCG, RIT1, RNF6, RORA, S100A10, S100A14, SC5D, SCGB1A1, SERINC5, SERPINA1, SERTAD3, SFN, SFTPA2, SFTPB, SGK1, SIRT3, SLC1A1, SLC25A20,
SLC30A1, SLC33A1, SLC3A2, SLC6A8, SLC7A11, SLC7A7, SLC7A8, SLPI, SPINK5, SPON2, SPRR1A, SPRR2B, SPRR3, SPTSSA, TACSTD2, TALDO1, TAP1, TAX1BP3, TBX3, TDO2, TDP2, TGM1, THBS2, TIAM1, TMEM14A,
TNS1, TOB1, TPD52L1, TRAPPC2L, TRIB3, TSC22D3, TSKU, TSPAN13, TSPAN8, TUBB2A, TUBB2B, TXNRD1, UCHL1, UPF3B, VAT1, VBP1, WDR26, ZNF117, ZSCAN18
